Set: NR1I3 KNOCKIN MOUSE GSE40120 CREEDSID GENE 3070
Species: Mus musculus
Database: Enrichr library TF Perturbations Followed by Expression
Study: GSE40120
Set type: genes differentially expressed after knockdown, knockout, mutation or overexpression of the named gene
Resource: http://www.ncbi.nlm.nih.gov/geo/

Up-regulated or higher (240):
Retsat, Klkb1, Cldn2, Mid1ip1, Acat1, Pllp, Plpp3, Ehhadh, Idi1, Paics, Acy3, Abhd14b, Pnpla7, Pm20d1, Bnip3, Ceacam1, Scara5, Rtn4, Bcl6, Pex11a, Slc2a2, Pex26, Ugt3a1, Acox1, Tmem19,
Hadha, Nat8, Pipox, Ctse, Cpt1a, Acsm3, Ephx2, Nudt7, Igf1, Sdr42e1, Sirt3, Paqr7, Comt, Acot1, Carmil1, Cyp8b1, Glul, Saa4, Oplah, Mcm10, Gys2, Slc27a2, Slc38a3, Pglyrp2, Adi1,
Gnat1, Dnajc12, Ech1, Mpdz, Hgfac, Ass1, Klf10, Anxa11, Arsa, Fabp1, Hmgcs1, Vnn1, Ldha, Oat, Tsc22d1, Fabp5, Serpina12, Ppara, Lad1, Acads, Ddx59, Cxxc5, Casp6, Fbp1, Eppk1,
Tfpi2, Eci2, Hamp, Tstd1, Phlda1, Amacr, Ddhd2, Spns2, Mmd, Pank1, Amdhd1, GULOP, Dedd2, Nsdhl, Rab30, Acss2, Hal, Nnt, Cyp7b1, Cfhr2, Ttc39c, Rhou, Nrep, Grpel2, Slc25a20,
Lpin1, Scarb1, Fitm1, Alas2, Iah1, Tlcd2, Tkfc, Inhbe, Acsl1, Cmtm6, Hao1, Plin2, Rab5c, Cat, Adh4, Phyh, Adipor2, Snx17, Hsd3b2, Asgr2, C9, Gamt, Decr1, Bcl7c, Obp2a,
Rps6ka1, Il1rap, Gdpd3, Dmbt1, Haao, Casp8, Prodh2, Gpr146, Slc25a22, Hyi, L3hypdh, Tob1, Foxq1, Gcdh, Hsdl2, Srebf1, Fxyd1, Cadm4, Pigr, Crot, Hes6, Dexi, Tent5c, Chac1, Susd4,
Lgals8, Sardh, Rmnd5a, Acaa2, Ak4, Mtarc1, Igfals, Rdh16, Rnase4, Enpp5, Ugt3a2, Acacb, Chdh, Ocel1, Cryz, Mvd, Clpx, Ndufaf1, Gde1, Rgs16, Elovl5, Cpox, Gck, Itih2, Ropn1l, Slc17a2,
Hsd17b6, Acot12, Acad11, Etfdh, Hsd17b4, Rnf103, Fasn, Hsd3b7, Cideb, C8a, Slc12a7, Aspdh, Slc16a2, Pcyt2, Sult1b1, Zscan26, Hadh, F11, Mtif2, Cxcl1, Plin5, Egfr, Dpyd, Col18a1, Lrp1,
Cebpa, Bhmt, Asic5, Lgals4, Enpep, Aacs, Macrod1, G0s2, Pklr, Extl1, Clec2d, Mgll, Lrpprc, Abhd1, Notum, Ugt2a3, Qpct, Apob, Oaf, Hmgcs2, Rhbg, Cyb561, Dsp, Vps37a, Socs3,
Slc22a7, Hnrnph2, Itih3, Scap, Ppp1r3c, Lonp2, Uox, Abcb4, Tars1, Ang, Gpam, Apoc2, Me1, Akap1

Down-regulated or lower (278):
Rps5 Smpd3 Aurka E2f6 SULT1D1P Cyp17a1 Slc38a2 Dusp1 Nuf2 Ormdl3 Trim24 Rpn2 Gdf15 Ckap5 Tgfbr2 Lratd1 Gsr S100a11 Smpd2 Slc15a4 Irs1 Stt3b Ppl Picalm S100a10
Adhfe1 Cdc34 Coq8b Abcc3 Atg7 Dysf Gadd45b Slc25a51 Tnfaip2 Dct Cenpk Krt4 Pdia4 Nomo1 Spryd7 Slc50a1 Cenpa Tnfrsf12a Ccnd1 Prom1 Agxt Tcf19 Ankrd33b Bpnt1 Plk1
Tk1 Alas1 Sprr1a Tuba1b Cpne3 Mpeg1 Hyou1 Ppp4r1 Peg3 Stk25 Noct Slc29a1 Gm2a Hspb1 Sgk1 Arl6ip5 Tgm2 Cstf3 Slc35b1 Clptm1l Fez2 Edem2 Nherf1 Cds2 Sec61a1
Slc23a1 Akr1d1 Msh6 Sdc4 Lcn2 Ncald Erbb3 Egln3 Amy1 Upp2 Gsta3 Pbk Krt18 Srxn1 Pola1 Gmnn Ccna2 Gatm P2rx4 Agl Derl3 H2az1 Hsd17b13 Retreg1 Mcm2
Jun Gsta1 Ccnb1 Lamtor1 Dad1 Tsku Setdb1 Kyat3 Fads1 Mki67 Ptgr1 Kif20a Ginm1 Pttg1 Tie1 Gpx7 Fmo5 Cyp39a1 Pla2g6 Cyp1a2 Selenbp1 Gadd45a Glrx Prg4 Ybx3
Rbp1 MT2A Ackr3 Gstt1 Ercc3 Fdx1 Cdca5 Plk3 Ikbke Chaf1b Alg5 Tubb6 Mcm7 Icam1 Prss8 Setd4 Pon3 Srm Sec61g Meig1 Tmem53 Sult1c2 Rbbp8 Dhrs7 Prune1
Ckap2 Tnfrsf19 Cyb5a Tmed3 Mcm6 Tuba8 Caskin2 Nrg4 Sdf2l1 Rrm2 Ube2c Ndrg1 Smc2 Anpep Vps37b Larp1b Cks1b Ptp4a1 Cbr1 Ppp1cc Ttk Abcc2 Birc5 Slc25a37 Sar1b
Mad1l1 Nebl Por Lpl Ccn4 Mbl2 Mesd Smc4 Cnmd Hspa1b Sult1e1 E2f8 Shcbp1 Nedd9 Slc13a2 Igfbp1 Nr1i3 Ssr1 Cers2 Ddit4 Slc22a1 Uhrf1 Hmmr Mical1 Aldh1a1
Tpm4 Cenpq Tpm1 Inmt Serpina6 Mcm5 Gsta2 Pgd Tfrc Fst Chrdl2 Dusp6 Nadk Adss1 Sec11c Nkiras1 Pla2g12a Rad51 Nqo2 Pnliprp1 Gstm1 Tm6sf2 C1galt1 Ect2 Pgap2
Rarb Tagln2 Rpl22l1 Pole Gsta4 Ccnb2 Idh2 Slc23a2 Stbd1 Cdca3 Lsm10 Ncapd2 Htatip2 Lect2 Ahr Atr Txndc5 Stmn1 Hmgb2 Krt8 Tgds Katna1 H2ax Mcm4 Cdk1
Itpr1 Kcnk1 Gstm2 Dio1 Tmprss2 Tubb2a Ammecr1l Hspa5 Fhit Cdkn2c St3gal1 Sgpl1 Entpd5 Gstm3 Cyp26a1 Cdk18 Tmx1 Pcna Tmem106b Rpn1 Mrap Cpe Cdc20 Papss2 Rapgef4
Thrsp Pde4b Ephx1
